Organism: Homo sapiens
Source: Harmonizome dataset NIBR DRUG-seq U2OS MoA Box Gene Expression Profiles
Set type: drug perturbation
Association: gene-drug perturbation associations by differential expression of gene following drug perturbation
Measurement: gene expression by RNA-seq

Increased expression (17):
- MTA3 (metastasis associated 1 family member 3)
- APRT (adenine phosphoribosyltransferase)
- ROMO1 (reactive oxygen species modulator 1)
- ECI1 (enoyl-CoA delta isomerase 1)
- CSNK2B (casein kinase 2 beta)
- OLFML3 (olfactomedin like 3)
- SSR4 (signal sequence receptor subunit 4)
- NDUFA3 (NADH:ubiquinone oxidoreductase subunit A3)
- RPS15 (ribosomal protein S15)
- CXCL8 (C-X-C motif chemokine ligand 8)
- CDC20 (cell division cycle 20)
- PSMB3 (proteasome 20S subunit beta 3)
- BLVRB (biliverdin reductase B)
- CCNJ (cyclin J)
- CSNK1E (casein kinase 1 epsilon)
- RUNX1 (RUNX family transcription factor 1)
- COX5B (cytochrome c oxidase subunit 5B)

Decreased expression (141):
UBE2E3 NT5C2 RGS19 STMN1 SNX5 GDI2 RBM3 NDFIP1 STAT6 TXNDC5 DHRS2 SH3RF3 XPC KLF6 USP39 NOLC1 GRK3 MRPS35 MRFAP1 PELO NDUFAF2 EIF1 B4GALT5 ZFAND3 PSMG2
ACTG1 GGT1 EBNA1BP2 BLVRA RSL24D1 NME1-NME2 RSAD1 RPL34 NFKBIA BTN3A3 HAGH PSMB5 XAGE1A YWHAH UBAC1 MPC1 LAMTOR5 MRPL44 ZNF384 RPL27 TMEM45A PCBP1 RBM12 MTHFD2 TRIP13
MCCC2 RAN ITCH KRT10 SP100 TPT1 RPL27A CHCHD2 ST6GALNAC4 HEBP1 ELP2 CTNNBIP1 UBE2E1 SAP30L RPL17-C18orf32 RNF34 CD44 VTI1B RPL10A PSMG3 RPL12 ARPC2 ARID1A WTAP CLPTM1L
PRICKLE3 KIAA1671 TBC1D24 RPL14 CALCOCO2 CKLF-CMTM1 SRSF3 RBMS1 SMIM13 JTB PPP4R1 ASH2L PRIM2 MIURF HDAC2 TSEN34 ALOX5 HDHD5 WDR73 MIF4GD DSN1 KHNYN TUBB6 RAD23B CLDND1
NAP1L1 CEBPG EIF4G2 ELP6 POLGARF PGRMC1 KANK2 RPL5 FAM229B SHMT1 PIGW SLC39A14 PAPOLA BMS1 WBP2 EMC6 DDB2 LSM3 ERBIN TEAD2 ATG12 CACYBP RBM19 RPS12 TARDBP
CSTB SH3BGRL MTCH1 STAT2 MRPS15 PPP2CB ADI1 SNRNP27 DERA ANXA5 RPS27A CHCHD1 COA4 NBEAL1 ARPC5 USP21

Gene set: BC-72-DZ30_0.01uM
Dose=0.01uM, Kinetin, PINK1 agonist;IKBKAP mRNA splicing corrector targeting ELP1, PINK1 (Novartis, 3830)
Link: https://pubchem.ncbi.nlm.nih.gov/compound/3830
